# Dexamethasone_NCI-H596

Organism: Homo sapiens
Source: Harmonizome dataset Tahoe Therapeutics Tahoe 100M Perturbation Atlas
Set type: drug perturbation
Association: gene-drug perturbation associations by differential expression of gene following drug perturbation
Measurement: gene expression by RNA-seq

Dexamethasone perturbation in NCI-H596 cell line (Tahoe Therapeutics)

Increased expression (74):
- RPS16 (ribosomal protein S16)
- VIM (vimentin)
- CCNI (cyclin I)
- FN1 (fibronectin 1)
- AKAP12 (A-kinase anchoring protein 12)
- PDE4D (phosphodiesterase 4D)
- IRS2 (insulin receptor substrate 2)
- RPS6 (ribosomal protein S6)
- ENO1 (enolase 1)
- PABPC1 (poly(A) binding protein cytoplasmic 1)
- GAPDH (glyceraldehyde-3-phosphate dehydrogenase)
- RPL23 (ribosomal protein L23)
- FMN1 (formin 1)
- PDE10A (phosphodiesterase 10A)
- HSP90B1 (heat shock protein 90 beta family member 1)
- SERPINE1 (serpin family E member 1)
- ELL2 (elongation factor for RNA polymerase II 2)
- NDRG1 (N-myc downstream regulated 1)
- LRRFIP1 (LRR binding FLII interacting protein 1)
- NCOA3 (nuclear receptor coactivator 3)
- USP47 (ubiquitin specific peptidase 47)
- HELZ (helicase with zinc finger)
- PRRC2C (proline rich coiled-coil 2C)
- PLOD2 (procollagen-lysine,2-oxoglutarate 5-dioxygenase 2)
- TSC22D2 (TSC22 domain family member 2)
- FRMD4A (FERM domain containing 4A)
- KMT2E (lysine methyltransferase 2E (inactive))
- CSNK1A1 (casein kinase 1 alpha 1)
- ACTG1 (actin gamma 1)
- ANXA2 (annexin A2)
- PTMA (prothymosin alpha)
- PM20D1 (peptidase M20 domain containing 1)
- SLC2A3 (solute carrier family 2 member 3)
- EFNA5 (ephrin A5)
- FLNB (filamin B)
- ZMYND8 (zinc finger MYND-type containing 8)
- GPC6 (glypican 6)
- ANKRD11 (ankyrin repeat domain 11)
- HSPA5 (heat shock protein family A (Hsp70) member 5)
- ZNF292 (zinc finger protein 292)
- KMT2C (lysine methyltransferase 2C)
- BNIP3L (BCL2 interacting protein 3 like)
- TBL1XR1 (TBL1X/Y related 1)
- LIMCH1 (LIM and calponin homology domains 1)
- EIF1 (eukaryotic translation initiation factor 1)
- PGK1 (phosphoglycerate kinase 1)
- TMSB10 (thymosin beta 10)
- EPB41L2 (erythrocyte membrane protein band 4.1 like 2)
- HSP90AB1 (heat shock protein 90 alpha family class B member 1)
- TMTC2 (transmembrane O-mannosyltransferase targeting cadherins 2)
- TANC2 (tetratricopeptide repeat, ankyrin repeat and coiled-coil containing 2)
- TTC17 (tetratricopeptide repeat domain 17)
- CRIM1 (cysteine rich transmembrane BMP regulator 1)
- SPAG9 (sperm associated antigen 9)
- NAP1L1 (nucleosome assembly protein 1 like 1)
- MCL1 (MCL1 apoptosis regulator, BCL2 family member)
- GOLGA4 (golgin A4)
- BHLHE40 (basic helix-loop-helix family member e40)
- EPS8 (EGFR pathway substrate 8, signaling adaptor)
- CCT6A (chaperonin containing TCP1 subunit 6A)
- CEP350 (centrosomal protein 350)
- ATXN1 (ataxin 1)
- HNRNPU (heterogeneous nuclear ribonucleoprotein U)
- HNRNPC (heterogeneous nuclear ribonucleoprotein C)
- IMMP2L (inner mitochondrial membrane peptidase subunit 2)
- JMJD1C (jumonji domain containing 1C)
- P4HA1 (prolyl 4-hydroxylase subunit alpha 1)
- YWHAZ (tyrosine 3-monooxygenase/tryptophan 5-monooxygenase activation protein zeta)
- PHLDB2 (pleckstrin homology like domain family B member 2)
- FNDC3B (fibronectin type III domain containing 3B)
- RPS12 (ribosomal protein S12)
- MED13L (mediator complex subunit 13L)
- FTL (ferritin light chain)
- DOCK4 (dedicator of cytokinesis 4)

Decreased expression (56):
- IGF2 (insulin like growth factor 2)
- SEMA3A (semaphorin 3A)
- NKD1 (NKD inhibitor of Wnt signaling pathway 1)
- ROBO2 (roundabout guidance receptor 2)
- MAML2 (mastermind like transcriptional coactivator 2)
- NAV2 (neuron navigator 2)
- INTS6 (integrator complex subunit 6)
- HMGA2 (high mobility group AT-hook 2)
- SYT1 (synaptotagmin 1)
- EXT1 (exostosin glycosyltransferase 1)
- CMIP (c-Maf inducing protein)
- TRIO (trio Rho guanine nucleotide exchange factor)
- ZBTB20 (zinc finger and BTB domain containing 20)
- ASPH (aspartate beta-hydroxylase)
- TBC1D22A (TBC1 domain family member 22A)
- VCL (vinculin)
- RABGAP1L (RAB GTPase activating protein 1 like)
- HSP90AA1 (heat shock protein 90 alpha family class A member 1)
- CDH13 (cadherin 13)
- CARD16 (caspase recruitment domain family member 16)
- MYO1E (myosin IE)
- IGFBP3 (insulin like growth factor binding protein 3)
- ERRFI1 (ERBB receptor feedback inhibitor 1)
- CXCL8 (C-X-C motif chemokine ligand 8)
- MBD5 (methyl-CpG binding domain protein 5)
- MYCBP2 (MYC binding protein 2)
- CTNNA1 (catenin alpha 1)
- SLC38A2 (solute carrier family 38 member 2)
- AHNAK (AHNAK nucleoprotein)
- RERE (arginine-glutamic acid dipeptide repeats)
- AKAP9 (A-kinase anchoring protein 9)
- TPT1 (tumor protein, translationally-controlled 1)
- RPS25 (ribosomal protein S25)
- RPS8 (ribosomal protein S8)
- PSD3 (pleckstrin and Sec7 domain containing 3)
- MT2A (metallothionein 2A)
- GBE1 (1,4-alpha-glucan branching enzyme 1)
- ATP2B1 (ATPase plasma membrane Ca2+ transporting 1)
- RUNX1 (RUNX family transcription factor 1)
- LDHA (lactate dehydrogenase A)
- AKAP13 (A-kinase anchoring protein 13)
- SIPA1L3 (signal induced proliferation associated 1 like 3)
- DSCAM (DS cell adhesion molecule)
- CD55 (CD55 molecule (Cromer blood group))
- SMYD3 (SET and MYND domain containing 3)
- POLR2A (RNA polymerase II subunit A)
- AGAP1 (ArfGAP with GTPase domain, ankyrin repeat and PH domain 1)
- GOLGB1 (golgin B1)
- ERO1A (endoplasmic reticulum oxidoreductase 1 alpha)
- IGF2BP2 (insulin like growth factor 2 mRNA binding protein 2)
- FAF1 (Fas associated factor 1)
- LUC7L3 (LUC7 like 3 pre-mRNA splicing factor)
- RPS19 (ribosomal protein S19)
- RBPJ (recombination signal binding protein for immunoglobulin kappa J region)
- NALF1 (NALCN channel auxiliary factor 1)
- STC1 (stanniocalcin 1)
